Organism: Homo sapiens
Source: Harmonizome dataset NIBR DRUG-seq U2OS MoA Box Gene Expression Profiles
Set type: drug perturbation
Association: gene-drug perturbation associations by differential expression of gene following drug perturbation
Measurement: gene expression by RNA-seq

Increased expression (17):
TIMM8B, NME1-NME2, VIM, RPL31, RPL28, DMKN, UBC, MRPL37, UQCR10, RPS9, MEA1, IFITM3, CDC20, ATP5MF, IDE, RNF181, SRP14

Decreased expression (1):
MCUB

Gene list: BA-85-ZA57_0.01uM
Dose=0.01uM, Pimecrolimus, Rotamase (FKBP12) Inhibitors;Calcineurin inhibitor targeting FKBP1A, PPP3CB, PPP3CC, PPP3R1, PPP3R2, PPP3CA (Novartis, 6509979)
Link: https://pubchem.ncbi.nlm.nih.gov/compound/6509979
